Gene list: AD-34-TG29_0.1uM
Species: Homo sapiens
Database: Harmonizome dataset NIBR DRUG-seq U2OS MoA Box Gene Expression Profiles
Description: Dose=0.1uM, 3-(Indol-3-yl)propionic acid, beta-Amyloid (Abeta) Protein Neurotoxicity Inhibitors;Free Radical Scavengers targeting APP (Novartis, 3744)
Link: https://pubchem.ncbi.nlm.nih.gov/compound/3744
Set type: drug perturbation
Association: gene-drug perturbation associations by differential expression of gene following drug perturbation
Measurement: gene expression by RNA-seq

Increased expression (9):
- CXCL14 (C-X-C motif chemokine ligand 14)
- FKBP1A (FKBP prolyl isomerase 1A)
- ITGB1 (integrin subunit beta 1)
- MUC2 (mucin 2, oligomeric mucus/gel-forming)
- PMEPA1 (prostate transmembrane protein, androgen induced 1)
- SLC12A7 (solute carrier family 12 member 7)
- CNTNAP3 (contactin associated protein family member 3)
- SLC17A7 (solute carrier family 17 member 7)
- RPL37 (ribosomal protein L37)

Decreased expression (128):
VEGFA, HILPDA, SNAPC1, CARS2, RAD51D, MCU, JPT1, HSD17B7, TP53RK, NDUFAF8, ATF4, ELP5, NPPB, SCYL3, TUBB6, ANGEL2, SEC14L3, NOL7, MCRIP2, NME1-NME2, EPB41L1, TSR1, SMYD5, COA4, TXNL4A,
PPP3CA, SAC3D1, EIF4EBP1, KLF16, B4GALT2, ARHGEF18, F12, APMAP, NLE1, RNASE3, CERK, DCUN1D2, HIRA, NUDT11, TARDBP, CNRIP1, PRELID1, SLC4A2, CD9, PRRT3, GRPEL1, LYSMD4, ATAD5, QDPR, AGPAT5,
OAZ1, RWDD1, HHATL, BEAN1, YIPF4, CREB3L1, EGLN2, SLC52A2, RDX, ETFA, CISD1, AURKAIP1, GADD45GIP1, CMIP, USP40, MOK, ERN1, DVL1, ORAI1, MAD2L1BP, WNT5A, BORCS6, TRMT61A, GTF2H4, NCAPG,
KRABD4, CCNI, PTPN1, TKT, CYB5A, DNAJA4, EIF4ENIF1, ALAS1, ANKRD10, MAP2K3, SNRPC, MAN2A2, CHEK1, MECR, ATF3, TUBB4B, TXNRD2, FNDC3B, TUG1, ZNF518B, C19orf25, FLNC, TUBB2A, NME1, SLC7A11,
GLYR1, SHLD2, ADPGK, NR2F6, PDCD6IP, MOB4, ADAMTS6, EMC6, NCF2, TSPAN14, PSMC2, HSPG2, MRPS34, NDST2, BAIAP2, REEP5, TRIM7, TRAM2, PSMB9, MZT2A, HIP1, COTL1, VPS50, KRT80, ZHX1,
CLPTM1L, CCND2, TOMM5
